K562_Lenalidomide_100nM_24h
Homo sapiens, Harmonizome dataset Sci-Plex Drug Perturbation Signatures

Lenalidomide 100nM perturbation in K562 cell line at 24h timepoint (Sci-Plex)

Set type: drug perturbation
Association: gene-drug perturbation associations by differential expression of gene following drug perturbation
Measurement: gene expression by RNA-seq

Increased expression (500):
KRT8 ZCCHC7 STXBP5 NMU KMT2C LDLR MAP3K5 SPIDR KIF13A ESYT2 CDK6 CAMKMT KRT19 KRT18 HSPB1 RPL37 STAT3 EIF3A CMIP ZRANB3 TET1 NUCKS1 STAT5B OLA1 SMURF1
PPP2R5C CDC27 ASCC3 STT3B EPS15 CNOT4 RPLP2 NAA15 CBFB LMNA FAM13A SCAF11 PDS5A EIF4B GABRG3 TNIK RPS3 MEIOB PRKRIP1 ATG10 DLG1 DSPP PDSS1 LIN9 PRRC2C
RYBP UNC13D NF1 ERI1 MMAB BIRC6 ATP2A2 NR3C1 FGF13 LMBR1 MDN1 C1orf159 CD46 CHD1 OPHN1 DPY19L4 DFFA PKN2 DCAF1 RSRC1 ARID1A EXOC4 PPARGC1B STXBP3 MED15
ILF3 IGF2BP3 AKR1A1 AHCYL2 ZFPM2 NRIP1 SETD5 PSMD5 SON ANKRD13C FBXW7 INTS7 RAB10 MYO9B MED23 HMBOX1 EIF3I HS3ST3A1 ZNF280D SRSF10 H4C8 DIS3L2 PCMTD1 HS2ST1 REEP3
VPS53 RBM15 PDE3B SNX6 LRIF1 PUM1 BICD1 SORT1 ZNF586 MAPK1 RPL13A LRIG2 HACD3 PCM1 SLC39A6 GNL2 SFMBT2 SCD LMAN1 RNF130 TMEM131L ANP32B PIK3CB ENPP3 TTI1
HIRA ACTR3 GPATCH2L GON4L KIAA0232 CMC4 PCDH9 TAC4 NCAM2 MED12 FTH1 TMEM116 STK24 RUNX1 SLC16A1 UQCC1 CSNK1G2 MAPK8 ABO TFDP2 DBF4 SYNCRIP VPS45 ARHGAP11B CRADD
SMC4 XIAP TKT MACO1 RAB11FIP1 FNBP4 GAB2 ZFAND6 GNB1 TCERG1 XPO1 NIPBL IGFBP5 CNKSR3 DDOST VIM SEC24B SCFD2 VEPH1 LRCH3 XPNPEP3 CHPT1 SLC38A9 SINHCAF RPL15
MSI2 KLHL23 FLVCR1 LNX1 GALNT2 NUP160 THRAP3 ESRRB TTC1 TRIM33 RAB23 KCNQ5 XKR3 ATP1A4 GIGYF2 TBC1D5 STEAP1B TAF15 SENP6 DCTN5 NLRP1 MKI67 CTCFL FTL ILKAP
PDCD6IP CLIC2 RPS14 ZNF292 TPI1 FAM222B WDR70 DCBLD2 TSC22D2 SNRPD2 SEC31A TMEM245 SLC25A15 PTPRC HSPG2 ZBTB20 SFTPA2 ASPM TNFAIP8 CRPPA CLIC1 PHKA2 RAI14 WT1 CDK5RAP2
MCAM QPRT LIMD1 TRMT11 RPL14 CD58 GABBR1 CREB3L2 MTO1 POLH USP53 MCM3AP MTOR CDK13 BRD1 POTEF RNGTT SEPTIN6 CBFA2T2 MAPK14 ZHX3 MYBBP1A SLF1 DDB1 PRKCI
POLG2 PPM1E SLC35E2B HUWE1 TRIM28 NAA50 ITCH SMARCA2 RBM5 FBXO42 FAM216A YWHAG THRB GPATCH8 ERP44 NUDT4 RPL38 WDFY3 AAMDC BRWD3 TSLIG1 SUMF1 ITFG1 RLF DNAJC8
PEX14 GTF3C4 YTHDF2 SMG5 EEF2K ELF2 SLC35B4 MAST2 ELAVL1 TAB3 NEMF RPS10 PRPF6 TXNIP KPNA6 RHEB CHCHD3 RAB31 GABPB1 ENTPD4 TFB1M PNISR TOP2A SIMC1 ZNF397
DNASE1 NEDD4 LIN28B PRKDC MON2 AHNAK CDC42 NFIA BABAM2 SP3 RPL35 MIB1 FER RPAP2 SWI5 C6orf89 HIBCH ALG3 COA1 SMARCC2 CCNF MED13L EIF2S1 SRBD1 AGO1
CFDP1 SCAND3 TRIM44 PNKD DGUOK NUP62 PTPRJ CALN1 PRAME EFCAB14 CBR4 NUFIP2 RPS6 EXOC6B GEMIN5 LOC112694756 CNNM2 SLC37A3 SEC24C TULP4 FOXP1 TPM4 HSP90B1 UBE3D VAC14
TTC3 NRF1 MBOAT7 ZGRF1 METAP2 ZMPSTE24 NFAT5 SMIM8 NAMPT EZH2 PDZD8 PSMB5 DPP9 ASXL1 UAP1 MPHOSPH8 RAB1A GOLGA2 SPAST TICRR NSUN4 CHIC2 ERC2 RBM39 COX5A
STRN CDCA4 SLC39A14 PAIP2 LAMP2 RRP1B COPS5 HEATR5B DYNLT1 DEK ARHGEF12 UCK2 BAZ2B BCLAF1 RFX2 PACSIN2 DCHS2 DDIAS YWHAE FAM149B1 GNPDA1 CD2AP HSPD1 RINT1 TUSC3
SF3A1 ACSL3 DNM1L MARCHF8 ARHGAP15 PSMA1 SAMTOR ADNP PHLPP1 EDEM3 BRD10 DSG2 RRBP1 ATP6V0A1 PDE7A SLC19A2 SLC25A37 NDUFA5 SUGP1 NPM1 CNST MDH2 SEC63 UBR3 MGST3
RSPRY1 NMT2 TMEM267 SPATS2L DTNBP1 CLIP1 CDC42SE1 AFG2A ZNF106 RAB3GAP1 KBTBD2 RFWD3 CAND1 FBH1 ZDHHC17 PTPN18 MRPS25 C19orf25 ZNF789 DLGAP3 MTDH BCAP29 MRRF TM9SF4 ATXN7L1
FAM13B TMEM184B NUCB1 RPL5 TCF12 SEC62 RPLP0 GLG1 VPS8 CALM2 DHX40 TEX10 NOL10 RPL27A ERO1B AK1 PKN1 P4HA1 GTF3C1 AP3D1 FEZ2 NPTN HELB SF3A2 AXIN1
CEP104 GRB10 FARS2 SRSF4 SS18L2 CNTN5 GLO1 MRE11 KEAP1 NUDCD3 NAP1L4 TFAP4 NFATC3 HDLBP RPL10A PSMD2 SRGAP2B TPR LRPAP1 SLC39A11 PROC SUCLG1 SNAP23 SMAD2 ZFPM1

Decreased expression (500):
MACF1, ARL15, HBG2, BRAF, MARCHF3, TFRC, ZFAND3, KLHDC10, TIMP1, SSBP2, NSMCE2, RTN3, ZMYND8, WWOX, KIF2A, EPB41, SSH2, EIF4G3, FDPS, TBL1XR1, NFATC2IP, YES1, ANKRD17, FLNA, PRKCA,
MEF2C, HNRNPD, RICTOR, ABL1, CDK12, HNRNPU, CDC42SE2, BAZ1B, FBXL13, DNM2, PUM2, CALR, SEPTIN9, FNDC3B, STRN3, PTPN7, CNTNAP2, JMJD1C, CHD8, TAF1, RAP1B, VMP1, PTK2B, KAZN, SLC25A21,
MARCHF6, GOLGA4, TMEM131, TAOK1, KHDRBS1, RHAG, LIMS1, PPP6R2, ACAP2, DCAF6, EPRS1, POLA1, PPARD, SMYD3, NUDC, GBE1, RC3H1, JARID2, DIAPH1, CEP128, KIF4A, DDX17, PHC3, TRPC4AP, CSNK1A1,
CCND3, PSME4, VKORC1L1, RABGAP1L, PLEKHA5, BSG, RBBP6, EXT1, SENP5, ACYP2, GFPT1, PDSS2, ZNF609, COP1, ADGRE5, MARK3, ETFA, RBM6, DDX46, EEF2, HNRNPR, P4HB, OSBP, NRDC, CELF1,
TRIM24, ARPC2, RNF216, KAT6B, TRPM7, URB1, ADGRV1, UBR1, PDE8A, EVL, AAK1, BDP1, SAMD4A, GART, CRKL, TNKS, TRIM37, BBX, TIMELESS, RERE, BCAT1, ELOF1, CMBL, CTNNA1, PRKCSH,
IGF2R, TAF2, ADAMTS3, DAPK1, TFCP2, KNL1, CLIC4, LRP12, HBZ, CHD6, KCNK1, GNAS, RELN, MED27, E2F3, WWC2, TTC27, EGFL7, NFIB, PRPF40A, MEIS2, SOX6, EHMT1, CERT1, TMCC1,
NUMB, GMDS, SRPK1, ZNF638, ST8SIA6, NDUFS1, RPL4, GRB2, ECE1, PAFAH1B1, SBF2, SLC7A11, GPHRA, DLK1, CEP85L, PKIB, TTF2, ACLY, PICALM, ARHGAP35, ASPH, CSMD1, GRK3, FCHSD2, NSD2,
XRN1, IGF2BP2, CYP20A1, ANKFY1, MVD, EMC3, CUX1, RASSF3, C21orf58, RHOT1, UBAP1, TMEM41B, EIF2B3, HMGCR, KDM3B, FAM178B, LAPTM5, CDK17, ADAM10, NR1H2, BCAS3, GIPR, TRAPPC9, SIK3, ZSCAN5A,
NBAS, MAP1B, CDYL, EGLN3, TMEM181, KRIT1, CPEB4, RAB11FIP3, UNK, SNRNP70, SIL1, SEPTIN11, ARB2A, CDCP1, ADAM17, NUSAP1, TFR2, XXYLT1, APLP2, OTUD7B, USP48, SCAMP2, CPEB3, TUBA1C, PHF20L1,
SLC31A1, GULP1, MAP4, SKAP2, CPEB1, SATB2, ZNF212, UVRAG, ZC3HAV1, TET3, LUC7L3, GCLM, TNRC6B, TYK2, RFESD, CARD8, SDHC, ZBTB38, EP300, AFTPH, RNF213, GOLM2, AIG1, GDI2, NCALD,
TMEM168, OSBPL3, NIPA1, ROCK2, CLASP2, CPED1, ASH1L, TBC1D23, DNPEP, EXOC2, SLF2, QSER1, NLK, TRIP12, BCAT2, FANCD2, PIP5K1B, SPTBN2, NDUFAF6, H2AZ2, SYK, RNF38, USP3, PDIA3, TATDN1,
VASP, NANS, DMTF1, LONRF2, DYNC1H1, SIK2, EEA1, MAP4K3, CUL1, RHOA, TMEM230, PCSK7, TJP1, UBE3A, LRRC69, RAP1GDS1, SLCO2B1, EZH1, ABHD2, WNK1, ELOC, CDC123, TCF3, GMPS, MORC2,
LTBP1, SMG6, RNF168, UBE2R2, SEC13, GLRX3, SND1, DHX34, ATP6V0A2, KCNK5, SRGAP2, SYNJ2, NCOA2, CHD9, EIF4G2, TGFBR3, PSMA5, PPHLN1, ELOVL6, SYNRG, RPS6KA5, NDFIP1, SDHB, PPP2R5E, GDF15,
MAPK6, ZNF175, SAFB2, NSUN2, MUSK, FAM20B, NAP1L1, PPA2, CSE1L, RPL34, TPGS2, YY1, PRKAR2A, CDC14A, EPM2AIP1, CBFA2T3, VPS13A, USP47, KIF1B, IFT140, RYR1, NR2F2, RPS27, NACC1, MRS2,
MYH9, TENT4A, H4C3, LARS2, PSMD12, LRP8, PRKAA1, SENP7, STIL, SFXN1, RHBDD1, MAST4, MAP3K2, ABCB10, RTF1, CATSPERB, CASS4, POGLUT3, GLYR1, RACK1, KCTD20, GGNBP2, GANAB, MRPL13, PRDX5,
PTRH2, DNAJB6, PLCD1, UBXN7, CFLAR, PDLIM5, ANKRD28, GPBP1, TRIM27, KIAA0319L, MAN2A1, PSMB7, RCSD1, MRAP2, DDX41, SP100, PARD3, PLOD3, RHBDD2, PRR16, YTHDF3, HDAC1, COQ8A, SLC1A5, MCM4,
PREPL, ENOSF1, OGT, CENPE, SERGEF, TMEM117, SLC44A5, KMT2E, NPAT, CRCP, PRR14L, NEMP1, MAN1A2, ORC5, GDA, ORAI2, KIF20B, ACSL4, TFPI, ZNF592, LARGE1, R3HDM1, SLC5A3, KLHL22, ULK4,
ARIH1, EIF4EBP2, UQCR11, USP37, SNF8, CERS6, LSG1, RAPGEF1, BUB1, RPS8, COG4, SAMSN1, EPHB6, RBBP5, KIF2C, UGGT2, TUBB, ERI3, SNU13, MICAL3, ENO1, MTCL1, EIF3G, DENND1A, ABCB7,
HDAC7, ELL2, MICU1, DNMT3B, ACTN1, MFSD11, PPP1CC, MRPS10, SUMO2, GK5, NOL4L, EDC3, MIER1, MOSMO, DMD, MGAT5, PHLPP2, MRPS27, XRCC2, FBXL2, CREBBP, CPOX, FBXL20, YARS2, FKBP2,
GNGT1, CNOT6L, DSTYK, YTHDC1, CFAP251, NFXL1, ADAMTSL4, RBBP7, DENND4C, BPTF, ABCF1, ZNF207, RBM14-RBM4, CLN8, ANAPC5, EMP2, FOXK1, F2RL3, GATAD2A, DTD1, CHD3, CLPTM1L, CDK8, PFN1, SCAI
